Gene list: TGFBR2 knockdown 96h HCC515
Species: Homo sapiens
Database: Enrichr library L1000 Kinase and GPCR Perturbations
Set type: genes differentially expressed after knockdown, knockout, mutation or overexpression of the named gene
Resource: https://clue.io/

Up-regulated or higher (300):
LOC92249, NGF, KMT5A, ADGRV1, LOC100506571, RPL39L, MAL, SRP14, TMA16, CRHR1, MAPK14, PKIG, GUCY2D, KCNA10, PHOX2B, RNF187, OAZ2, KRT34, LINC02249, ENSA, CORIN, RAX, TRAF4, KIT, GPR135,
DGCR5, LFNG, ALKBH4, LOC440792, CCDC71, SNAPC2, NCK2, SH2B1, CDC14A, HTR1E, DVL2, CDKL1, DUS2, CDKN2D, PRKACG, PDE3A, WWC2, ABCF2, ZNF355P, SSTR3, LIG3, RAB28, ABCB4, S100A2, INPP4A,
MCPH1, C14orf93, NAP1L2, INO80D, GLP1R, SEPTIN11, SPAST, ZNHIT2, ESRRA, RAVER2, TM9SF4, PGCKA1, LRRC32, GSTM1, PITPNA, KIR2DL2, TBC1D2, CYTH3, CELF1, KCNC3, PIGP, TLR7, MFSD6, COX10, GPR4,
SMG6, ADM2, SLC7A4, ATXN2, INCENP, LOC100505870, NOL10, PVT1, EIF2S2, GABRR1, GALNS, CFAP410, ESR2, DOP1B, ZNF780B, CGGBP1, CCDC106, ARHGAP24, UBR5, ZBTB33, VPS26C, TBCE, PPIP5K1, H3-4, PEX16,
CLUH, KSR1, DHDDS, KIFC3, GJC2, MAGEB4, SIRT3, SPTLC2, CHRD, LOC100128640, VN1R1, CDH4, GNAT1, TRMT44, HCFC1, RHBDD3, PPT2, TSLIG2, PROZ, LRCH1, KIR3DX1, NECAB3, THAP9, DHRS11, AQP3,
PRDX6, GDF9, PPFIA3, EIF4A1, MRM3, IL5, HCRT, PPY2P, HOXB1, SLC25A1, SPTBN4, UBC, CCIN, CCDC22, KAT2A, ZNF205-AS1, PPEF2, ANGPTL8, AMN, TBX2, NOD1, SEL1L, HNRNPL, SACK1E, ALG8,
DOHH, KRTAP5-8, ELP3, TMA7, SRC, DNAH7, LIPA, DKFZP434A062, TAF6, FGF12, MAPRE2, POLR1F, GATB, CHRNA10, VPS53, RAB3B, TUBG1, ZNF221, ULK2, PRSS22, SYDE1, GTF2I, KRT31, PIN1P1, ZNF287,
IQCK, MEF2A, ANKRD26, SCRIB, TAS2R14, GJA9, TRGV5, ORC1, GH2, MASP1, LOC399904, EVPL, TNPO3, RLBP1, ADGRE1, GRTP1, PTRH2, TLX2, C11orf16, VPS33A, TPSG1, H2AC4, ARK2N, AVPR1A, NIPBL,
ACSL3, MTMR1, RAP2A, FASTKD4, SORBS3, ADAMTSL4, CRYM, DNAI2, PRR4, B3GAT1, FAM182B, ZMYND10, THAP10, POU2F1, CCT8L2, ALDOC, DMC1, DNAAF8, IL19, SPART, ULBP1, JPH2, SATB1, CRK, PRR3,
ACRV1, PILRB, IKBKE, ANKMY2, POLR2J2, DNAJC4, ARFGAP1, FAM76A, MAGEA8, CYB561, LAGE3, MAML3, C14ORF56, COQ7, GLI2, BCL2, SMIM8, NDUFA5, NPDC1, PPP1R7, PRDM13, KCNK15, NYX, TRDMT1, GPR173,
CDKAL1, ADAM22, ZNF839, TMEM70, SLC38A1, GAST, MLLT10, ZNF205, CFAP46, MVD, GABARAPL3, ARVCF, RPL19, PPAT, GPR137, EFNA2, UPF1, MCHR1, QSER1, EXOC2, TPD52, PGK2, PRKD1, LMTK2, SLC22A7,
PSORS1C1, ZNF268, WAC, ARFIP2, SLC35F5, CPLANE2, NUP160, ZNF528, HSD17B3, CCNG2, RGS12, TMEM94, KRTAP4-7, ZNF771, IFT20, CELF3, GNAT3, POLM, CYLC1, LRRN2, MAP4, PLD1, CIB2, ELK1, SNAP25

Down-regulated or lower (300):
ADAM18, ADAM20, ADAM23, ADAMTS12, ADAMTS8, ADCY1, ADCY10, ADGRE3, ADRB1, AGXT, AMELY, APAF1, APOF, ARHGAP33, ASTE1, ATXN1, BAZ2A, BCAR3, BCAS2, BEAN1, BOK, BPY2, BTBD7, BTK, C1D,
C1orf21, C1orf50, C2orf68, C3, C3orf36, CAMTA1, CAPN2, CCDC85B, CCZ1, CD44, CD6, CD80, CDC20, CDK13, CDSN, CDX2, CEACAM3, CEBPA, CENPB, CERNA1, CHM, CIAPIN1, CLN8, CMKLR1, CMKLR2,
CNGB3, CNOT4, CNTN2, COIL, COPS7A, COPS8, CRABP2, CRBN, CREBBP, CREM, CSRP1, CTSO, CYP26A1, CYP2C19, DAPP1, DCAF4, DCC, DCX, DDAH1, DDR1, DDX52, DELEC1, DGCR11, DGKE, DIP2A,
DNA2, DNAJB14, DNAJC8, DNASE1L1, DNM3, DTYMK, DUSP4, EED, EMP1, EVX1, EYA3, F2RL3, FAM224A, FBXO24, FEM1C, FGF16, FLI1, FN3K, FOXF2, FOXM1, FOXP3, FSCN2, GABRR2, GAP43, GCM1,
GDAP1L1, GFM1, GMEB1, GMEB2, GP6, GPC4, GRIK4, GRIN2B, GSTZ1, GUCY1A2, HGFAC, HMBOX1, HMG20B, HOXA2, HOXB8, HR44, HS3ST3B1, HTR3B, IAPP, IDH3B, IFNA1, IFNA2, IFT88, IGH, IL20RA,
IL23A, IL3, KALRN, KCNJ13, KCNV1, KIF21B, KLF10, KLHL11, KLHL20, KLHL25, KPLCE, KRT35, KRTAP1-3, KRTAP9-9, LAP3, LDHAL6B, LILRB3, LILRP2, LINC01711, LIPF, LOC145678, LOC1720, LOC51145, LOC57399, LOC647070,
LOC729799, LOC730227, LPAL2, LRRC3, LY9, MELTF, METTL13, METTL9, MITF, MMP27, MOB1A, MOG, MRPL20, MT4, MTFR1, MTMR6, MTMR7, MTRF1L, MUSK, MYF6, MYOZ1, NACA2, NDST3, NPAS1, NPC1L1,
NPR2, NSFL1C, NSG2, NT5E, NTRK2, NTSR1, NUDT13, NUP214, NUP42, OGFR, OPRM1, OR2F2, OR2H2, OR2J3, OR7C1, PAPSS1, PART1, PCDHA9, PCDHGB6, PCSK2, PDE7B, PHF24, PIAS1, PIDD1, PIK3C2G,
PLAT, PLEKHM1, PLOD3, PMF1, PMFBP1, PNLIPRP2, POFUT2, POLR1C, POU6F1, PPM1B, PPP2CB, PPP2R5A, PRPF4, PRRG2, PRSS1, PRY, PTGER4, PTPN14, RAD21L1, RAP1GAP, RECQL5, RGR, RNF40, RNF41, ROCK2,
RPL17, RPL24, RPS23, RPS29, RPS2P45, RRAS, SBNO1, SEC14L4, SEMG2, SIGLEC5, SIRPB1, SLC13A3, SLC17A1, SLC17A2, SLC22A1, SLC25A6, SLC26A10P, SLC35D1, SLC4A7, SLC4A8, SLC5A6, SLC6A5, SLC9A1, SMAD6, SP3P,
SPICE1, SRPRA, SSX5, SUPT3H, SUSD5, SYNJ2, SZRD1, SZT2, TACR1, TAL1, TAS2R16, TCL6, TFEB, TFIP11, TH, TIMELESS, TIPRL, TM2D1, TNFRSF10D, TNFRSF1A, TNP2, TPI1, TPM3, TRA2A, TRD,
TRIM2, TRPM6, TSFM, TSPY1, UBQLN4, UBXN4, ULK4, USP29, USP49, USP5, USP9Y, VENTXP1, VGLL4, VHL, WHRN, YJU2B, ZBTB7A, ZNF157, ZNF175, ZNF180, ZNF41, ZNF638, ZNF81, ZSWIM8, ZWINT
